Gene list: bilobalide
Species: Homo sapiens
Database: Harmonizome dataset LINCS L1000 CMAP Chemical Perturbation Consensus Signatures
Description: A terpenoid trilactone found in extracts of Ginkgo biloba. (Chemical Entities of Biological Interest Ontology, CHEBI_3103)
Set type: small molecule perturbation
Association: gene-small molecule associations by differential expression of gene following small molecule perturbation
Measurement: gene expression by L1000 assay

Increased expression (6):
PAK1 LSM5 ADO COG7 SNAP25 PCNA

Decreased expression (2):
NFATC3 SAA4
